Organism: Homo sapiens
Source: Harmonizome dataset LINCS L1000 CMAP CRISPR Knockout Consensus Signatures
Set type: gene perturbation
Association: gene-gene associations by differential expression of gene A following perturbation of gene B
Measurement: gene expression by L1000 assay

Increased expression (250):
IFI27, CXCL8, FABP4, SPINK1, RGCC, CLIC5, MTUS1, S100P, ATF3, PLAAT3, RGS5, ANXA1, ADIRF, EMP1, MBD1, FNDC3B, IFIT1, HSPA1A, CXCL14, TPPP3, ABCA8, RBM34, SCGB2A2, NT5E, ISG20,
DCN, FABP5, RND3, FCGBP, C3, SLPI, PITX3, AQP3, SCGB2A1, MGLL, APOD, MX1, SRPX, KRT23, PLLP, CLEC3B, PELI1, LPAR1, MYBPC1, LHFPL6, GNAS, ITIH5, DDX21, HSD17B2, CCN2,
CRYAB, LAMB1, AREG, BHLHE41, GPX2, SGK1, TGFBR3, ITM2C, LIMCH1, SAT1, KRT19, PFKFB3, KLF4, CA2, TCN1, LMO2, CYBA, SNAI2, DYNLL1, MFAP5, SPRR3, CEACAM5, TM4SF1, FGF1, BAG3,
MAP1LC3B, FILIP1L, CFD, PCSK5, GPRC5A, IPO13, CEACAM1, HSPB8, TCIM, NOLC1, GADD45A, RBMS1, TXN, ECM2, PAPSS2, DNAJA1, PPARG, FBLN2, SERPINA5, PEG3, IFI6, THBS2, PROM1, TRIM29, DKK1,
IER5, THBS4, NTRK2, ADD3, SCD5, PABPC4, HTRA1, SRPX2, PMAIP1, OPHN1, EIF6, TFPI2, NAMPT, ACKR3, HEY1, NRCAM, ZNF706, ISG15, PRRG1, MAFF, EDN3, CLEC2B, AKR1C3, DOCK9, RAPGEF5,
MKNK2, AOC1, TACSTD2, SGCE, JMJD6, H2AC6, MBD2, LAMA2, RTN2, LAMP5, ASS1, SCGB1D2, LCP1, TSPAN8, SWAP70, GJA1, SPARC, IGF1R, TAC1, PLS3, FDX1, TFPI, ANK2, PLSCR4, HSPA2,
CX3CR1, ASPN, PRNP, COL15A1, PLIN2, COL14A1, KLF6, SLC20A1, AGTR1, GABRP, IFI44L, TCP1, PMP2, COL5A2, GCNT3, AHR, ASPA, RCAN1, FXYD3, IFIT3, IFNGR1, CDKN1A, GOLGA8H, ADGRF5, TSPAN7,
ACTA2, ATP1A2, SAMD4A, G0S2, PLSCR1, ATG3, MCM2, LGALS4, CDV3, FXR1, GDF15, PDGFRL, FN1, MIR22HG, DLK1, DTX4, OAS3, ELF1, EFHD1, AKAP12, BCAS1, RTCA, KLK10, CDH5, H2BC5,
PDGFRA, CDH1, ADAMTS5, TENT5A, IL6, SIK1, MX2, CD93, S100A8, SLC38A2, DDX3X, HMOX1, IRF7, CCL20, DAB2, RUNX1, NID2, CTSZ, ATP2A2, DUSP7, EFNA1, CST1, EIF5A, FHL2, PERP,
SERPINB5, AMOTL2, MT1X, SLC2A10, AKR1C2, MRPL18, SSPN, AKR1C1, PTGER4, FRMD4B, TIMP3, DKK3, GSN, MME, DNAJB4, TRIM8, ABLIM1, KLF2, HSP90AA1, ARHGAP29, ZNF423, KIF13B, TRIM22, TAF9, ZC3HAV1

Decreased expression (250):
CXCL9, SIRT3, CHI3L1, CXCL13, ANO10, SLC37A4, CD40, IDO1, MMP9, EREG, CD8A, JCHAIN, PCP4, ENO2, CD2, CDH3, NUSAP1, EIF2AK2, HP, ALDH2, GZMA, KIF20A, MAMLD1, TARP, GZMK,
CHKB, LDOC1, ACP3, CCR7, ODC1, TMEM106C, CCL5, NKG7, BCAS3, ADGRE1, GANAB, POLG2, DLGAP5, PRKCB, TRAPPC3, SRD5A1, GNAO1, TMEM158, ATP8A1, PAK1, TMEM106B, G6PD, GSTT1, GZMH, CST7,
GAPDH, CPS1, CCNA2, APMAP, PDGFC, CSRP3, CXCL10, CYP1B1, CHST2, CENPF, CAMK1, LTF, NELL2, ARG1, CKAP4, PRMT1, MS4A1, GZMB, LTA4H, PACSIN2, SLC6A8, AKR1B1, IL2RB, NTS, DCXR,
TRMT5, CDC20, NCKIPSD, BIRC5, PSRC1, ANGEL2, SRC, PDLIM7, SERPINE2, CD151, APOBEC3B, AIM2, DHRS1, PLBD1, ALCAM, FCN1, CCR5, MPP1, RERE, ITGAE, PRF1, ALG6, SLC25A11, EPHB2, MPHOSPH8,
GSTA4, SELENBP1, SOCS2, RHOB, CASC3, TK1, DHCR7, PPP3CB, ALAS2, ADARB1, NUCB1, PRC1, KRT18, DEGS1, EPAS1, SPTSSA, XCL1, FOXM1, RFC2, TM7SF2, MIOS, BCHE, THAP7, RAD23B, NUCKS1,
ENO1, AQP9, IGFBP2, H1-0, HMBS, RDH11, HMGN2, SUV39H1, UBL3, SGMS1, PBXIP1, FANCL, ATP10D, RXRA, NMU, FCER2, KIF18B, ATP6V0E2, INSIG1, ARL4A, BSG, EPB42, RNF43, EXOSC4, SMARCD2,
LAPTM4B, AURKB, SLC7A8, EPHX2, CNNM3, WT1, SSBP2, CPA3, CCDC47, LUC7L3, TADA3, MIA3, RNF41, RANBP1, MARCHF8, PAGE4, PRPF19, KLK2, ABCC4, CCL19, BCL11A, RRM2, CREB1, AURKA, ASPM,
EMP3, IMPA2, TGFB1, COL4A5, ALG8, BLVRB, ITPR1, TBL1X, NPR3, OCRL, ACTN1, HAL, CWH43, POLR2L, OS9, RPS6KC1, TMEM14B, TFAP2A, SLC2A4RG, TIA1, LTBP1, SH3BGRL, RPA3, NIPSNAP1, NMT2,
PHB2, AHSP, GSAP, SMARCA4, SLC25A1, CDK14, GLS, PLA2G7, IER2, ITK, LBR, KIF4A, SLC4A1, ZDHHC4, CHIT1, RNF167, ACP2, PPP2R1A, LMNB2, GRWD1, KCNMB1, TNFAIP8, PDZK1IP1, CD48, HMGN4,
CBR4, UBE4B, DBF4, CPVL, SELL, MEPCE, SETMAR, TOP2A, MAP3K3, HMGB2, HEATR6, NPY, CLSTN1, CDSN, ADAMDEC1, LSP1, MCM5, GPR18, IDE, KYAT3, VKORC1, KDM5D, CROCCP2, KLK3, RACGAP1

Set: RGS9BP
regulator of G protein signaling 9 binding protein. The protein encoded by this gene functions as a regulator of G protein-coupled receptor signaling in phototransduction. Studies in bovine and mouse show that this gene is expressed only in the retina, and is localized in the rod outer segment membranes. This protein is associated with a heterotetrameric complex, specifically interacting with the regulator of G-protein signaling 9, and appears to function as the membrane anchor for the other largely soluble interacting partners. Mutations in this gene are associated with prolonged electroretinal response suppression (PERRS), also known as bradyopsia. [provided by RefSeq, Mar 2010] (NCBI Entrez Gene Database, 388531)
Link: https://ncbi.nlm.nih.gov/gene/388531
